# Clomipramine-115 mg/kg in Water-Rat-Liver-3d

Organism: Rattus norvegicus
Source: Enrichr library DrugMatrix
Set type: genes differentially expressed in rat or human cells and tissues after a compound
Resource: https://ntp.niehs.nih.gov/drugmatrix/

Up-regulated or higher (276):
Pdia5, Lipc, Hhex, Ndufs6, Prodh2, Herpud1, Dhtkd1, Havcr1, Il6r, Btg2, Dstn, Hmga2, Gdf15, C1qa, Ace, Fmo5, Tmem14c, Hmgb1, Parp16, Tnfrsf12a, Nop58, Slc10a1, Lypla1, Per1, Tgif1,
Ube2b, Gadd45a, Ctsf, Sdcbp, Adtrp, Fmo3, Tspan12, Rgs2, Rps5, Rapgef5, Akr1c14, Acly, Tsku, Chpt1, G6pc1, Zfp36, Cops4, Adora3, Hspa8, Sult1a1, Psme1, Pgrmc1, Mbl1, Emc10, Rpsa,
Apcs, Os9, Cth, Glyatl2, Serpina11, Ninj1, Irf7, Ets2, Cltc, Pnrc1, Cebpd, Fos, Sub1, Nptxr, Tmem97, Bag3, Vps51, Cox5a, Fabp1, Cxcl1, Tmem11, Pabir1, Cebpa, Uba2, Myc,
Usp18, Rbis, Use1, Nupr1, Adamts1, Timm10, Hspb8, Pcbp1, Azgp1, Slco2b1, Ppp1r15a, Rack1, Cdkn1a, Gstt3, Fbp1, Depp1, Cenpi, Glod5, Acss2, Zfp36l1, Camk2n2, Serpina3n, Srd5a1, Mgst1, Sik1,
Tnf, Ahcy, Enc1, Acsl4, Cyp3a23-3a1, Dapk1, Serpina3m, Ftcd, Cyp2c6, Ybx1, P2ry2, Sephs2, Jmjd1c, Mtus1, Acta2, Rida, Tmem150a, Jun, Fgb, Dusp2, Arl6ip5, Serpina10, Retreg1, Ltap1, Nudt4,
Clec4f, Ankrd13c, Mapk6, Nr1h4, Sds, Bhlhe40, Net1, Msmo1, Coq9, Ifrd1, Pdlim1, Cyp17a1, Popdc2, Clpx, Rnf139, Hmox1, Akap4, LOC366772, Psmb4, Ctsc, Cd14, Comt, Araf, Gckr, Abcc2,
Nfe2l2, Rps7-ps20, RGD1309362, Maob, A2m, Ccnl1, Upb1, Txndc12, Ece1, Banf1, Lurap1l, Chka, Prelid1, Tpt1, Apoe, Ghdc, Atp1b1, Aspg, SULT1C1, Pck1, Asgr1, Zfp638, Inhbe, Hebp1, Pacc1,
Rnase4, Slc38a2, Clk4, Pdk2, Tat, Ugt2b15, Sdc2, Gsta2, Gpx3, Ccl22, Gck, Scn4a, Glul, Cmbl, Rnaset2, Selenof, Capn6, Cox7b, Akr1d1, As3mt, Gchfr, Zc3h15-ps3, Hnrnpk, UGT1A6, Pts,
Ndel1, Agt, Pdk4, Oas1k, Ppp4r3a, Cpeb4, Uqcrh, Emc3, Cept1, Otc, Ube2g2, Kmt2b, Ndfip1, Slc25a25, Gstm1, Tfrc, Chst10, Chac1, Vmp1, Pecr, Hp, Tacr1, Rps8, Junb, Abhd17c,
C3, Apoa5, Gk, Rpl29, Cdc50a, Fahd2a, Ubald1, Serpina3c, Atp5f1a, Mat1a, Nlgn2, Fyttd1, Rps3a, Kcna2, Icam1, Tpsb2, Dusp8, Orm1, Cyp7a1, Sar1b, HIAT1, Fetub, Nme2, Fah, Rps17,
Tgoln2, Mfsd2a, Slc3a2, Osbpl9, Zfp354a, Smad5, Atf3, Ntmt1, Hmgcr, Cpq, Rpl10, Ephx1, Ubl3, RGD1564906, RGD1565157, Ctsl, Mtss1, Trak2, Ap2m1, Tsc22d3, Sult2a1, Id2, Ppp1r3c, Retsat, Klf6,
Myh9

Down-regulated or lower (324):
Nipsnap1, Cib1, Tmed10, Mpst, Nipsnap3a, Atp5f1d, Itm2c, Eif2s1, Akr7a3, Tubb4b, Prdx1, Cdo1, Tst, Pemt, Adh1c, Uxt, Ca3, Pah, Mpc1, Canx, Taldo1, Stt3b, Cyp2a2, Ubl4a, Psmb3,
Tcp1, Kank1, Acadl, Fam98a, Proc, RGD1565889, Micos10, Bola1, Cyp2c11, Hsbp1, Psma1, Gemin6, Erp29, Ndufs7, Dab2ip, Hadh, Acaa2, Acox2, Fbxw11, Nme3, Gadd45gip1, Slc66a2, Cox7a2l, Stac3, Uqcc2,
RT1-Da, Cp, Ndufb11, Cyp1a2, Papss2, Tmem176a, Gsta3, Arg1, Tmed2, Cdc42, Diaph1, Gnb1, Cpb2, Txn1, Prkd3, Grpel1, Tmem126a, Plau, Smim14, Rnf10, Mrps24, Hsd17b2, Pfkfb1, Fth1, Atp5po,
Tmed9, Mtch2, Mgmt, Cideb, Haao, G0s2, Abhd14b, Lcat, Tbca, Enpp2, Cpn1, Ugdh, Sec11c, Rnf5, Ang, Mrps25, Ppa1, Ugp2, Clp1, Dio1, Atp5mc3, Mrps5, Pdia3, Cyp2e1, Psmc1,
Akr1a1, C13h1orf115, Apoa2, Creld2, Cdh1, Insig2, Nit1, Rps19, Ndufa5, Stat2, Hmgcs1, Tor1a, Fads1, C9, Mrpl42, Nedd4, Lrp1, Scp2, Ddx1, Unc5a, Nnt, Psma4, Fads2, Col18a1, Slc19a2,
Samm50, Ssr2, Mdh2, LOC120101643, Tmem256, Eef2, Yipf5, Dhrs3, Ppp2r1b, Fabp7, Cyp3a18, Mrfap1, Lman1, Hspe1, Wbp2, Bri3, Rps11, Fmo1, Snrnp25, Cops9, Mrpl18, Acad8, Isca2, Pbld1, Hal,
Atp6v1c1, Hao2, Rpl18, Nme1, Copz1, Snw1, Cela1, Nr1h3, Calm3, Cycs, Dpys, Eci3, Copa, Manf, Ldha, Srrm2, Larp4b, Yipf1, Pnp, Rcl1, Smpd1, Swi5, Atp5pb, Sult1e1, Sephs1,
Mrpl17, Cd302, Tram1, Map2k5, HSD3B, Psmg1, Ibsp, Cert1, Ptcd3, Lamp1, Uso1, Xylb, C18h18orf32, Gspt1, Rpl23, Baat, Msrb1, Acaa1b, Sdf2l1, Abcc6, Apoa1, Rps10, Slc22a18, Scarb1, Dctpp1,
Khk, Hspa5, Hrg, Reln, Stmn1, Nsdhl, Sf3b2, Plbd2, Spcs3, Lamtor2, Snx3, LOC685548, Srsf5, Rarres2, Rps15, Btbd1, Hacl1, Apoc1, Hsd17b6, Mrpl16, Gamt, Sparc, Gars1, Ccl6, Slc27a2,
Pyroxd2, Gbe1, Npc2, Psma6, Nudt16l1, Rpl6, Ndufa3, Gdi2, Furin, Lias, Atp5mc1, Pacsin3, Cxcl12, Hmgn1, Ndufaf8, Ddc, Gc, Stmp1, Serpind1, St3gal6, Eef1b2, Slc22a1, Ndufa10l1, Churc1, Rnls,
Bzw1, Ttn, Mrps12, Polr2i, Cpt1a, Abcb11, Vps29, Acadm, Fbxo9, Ldhal1, Selenop, Phb2, Hprt1, Rpl10a, Puf60, RGD1561181, Pon1, Alad, Bsg, Mpnd, Jpt2, Immt, Adi1, Cyp2c22, Rps6,
Ccs, Urah, Ung, Acadvl, Sdhb, C4bpb, Copz2, Ei24, Sc5d, Crym, Gfm1, Cdip1, Ak3, Ndufb5, Alb, Vtn, Mrps16, Dhrs1, Gys2, Egln1, Aifm1, Plpp3, Gnmt, Dnajc15, Psmd3,
Aldh3a2, Psme2, Psmd6, Cyp2f4, Cyp51, Pxmp4, Gne, Rpl39, Amfr, Jade1, Marchf6, Ccdc47, Tmem50a, Adss2, Sdf4, Sec11a, Psmd4, Fkbp11, Selenow, Rps20, Ndufb8, Ssna1, Trappc1, Clu
